Donor T-Cells Day Bmt GSE144588 1
Mus musculus, Enrichr library RNAseq Automatic GEO Signatures Mouse

Study: GSE144588
Set type: genes differentially expressed between conditions of a GEO RNA-seq study

Up-regulated or higher (248):
Slamf7, Icam1, Myo1f, Plek, Eif2s3y, Cxcr3, Cd1d2, Xcl1, Edaradd, Zyx, Hpn, Tnfsf14, Ccl1, Alad, H2az1, Gm33707, Mmp9, Aqp9, Dsg3, Gm4017, Plekhb2, Sh3tc1, Cd22, Nkg7, Entpd4b,
Padi2, Syne3, Gm15446, Slc36a3, Gm16867, Cd82, Vars1, Bcl2a1d, Slco4a1, F2r, Ifit1bl1, Tmem254, Prr13, S100a6, Fasl, Gm3252, Endod1, Etfb, Fat4, Rgcc, Gm3500, Arf4, Adora2a, Zbtb32, Cst7,
Atp10a, Gm6637, Nbeal2, Prdx2, Ms4a4c, Tmt1a, Samsn1, Capg, Cd4, Sall1, Misp3, Ccn4, Cd44, Lratd2, Iigp1, H4c17, Dscam, Sh3bgrl, Nudt4, Sytl2, Dusp6, Kcnk5, Igsf3, Itgax, Cish,
Tspoap1, Gm3558, Dclk2, Rab27a, Kcnq5, Plxnd1, Penk, Kcnh8, Myo6, Ramp3, Sp6, Ddx3y, Unc119, Trip10, Ly6a, Ybx3, Tpi1, Cyp4f16, Plekhg3, Efhd2, Sytl3, Naip2, Kdm5d, Pgk1, RP24-447D19.3,
Tjp3, Casp3, Arl4d, Actg1, Gstk1, Rab8b, Psat1, Ifi30, Uty, Oas1a, Rps3a3, Fosb, Gm8203, Fam131b, S100a11, Plin2, Tnfrsf18, Ajuba, CAAA01147332.1, Ephb6, Txn1, mt-Nd3, Serpina3f, Klrg1, Grm4,
Ly6c1, Samd3, Gdf11, Anxa2, Slc7a8, Hk2, Cks2, Il18r1, Lgals1, Chrm4, Hmgb2, Hspa8, Gpr55, Axl, Dynll1, Coq10b, 1810009J06Rik, H2ac22, Dynlt3, Tspan31, Unc93b1, Lrrc3b, Rps3a2, Tbx21, Pdlim7,
Sub1, Aldoa, Hspa5, Bcl7c, Entpd4, GM20726, Dnah7a, Cdk2ap2, Hic1, Acot7, Ly6c2, S100a4, Gm13408, Kctd17, Serpina3g, Tnfsf11, Pcna, Plp2, Rilpl2, Uhrf1, Pak6, ADSS, Tnfrsf9, Gprin3, Irf8,
Gm7008, Serpinb9, H4c9, Gm10382, Adam15, Atf6, Tnf, Tns1, Rnf43, Gna15, Cyp51, Gm5541, Asb2, Wfikkn2, Ptprs, Akr1c18, Cdkn1a, Cd83, Chsy1, Tmem158, Bcl2a1b, Emp1, H4c1, Drc1, Plekho2,
Ehd4, Vwa5a, Lig1, Gch1, H3c1, Bcl2l1, Gapdh, Cd101, Mgam, Runx2, Icosl, Kcnc4, Mcm5, Pou2af1, Vim, Ndfip1, Hspa13, Zfp683, Nfkb2, Hip1r, Ly6d, Hopx, Pdzk1ip1, Eomes, Stxbp1,
Serpinb6b, Synj2, Dusp16, Nrn1, Klk15, Evi2a, Batf, Mapre2, Cdh24, H2ac25, Gng2, Marcksl1, Lpxn, Tra2b, Ccr5, Slbp, Phlda3, Gm18665, Sdf2l1, Tmem273, Podnl1, Lynx1, Wdr95

Down-regulated or lower (249):
Gpr18, Mthfsd, Rapgef4, Pigq, Irf6, Pik3c2b, Rflnb, S1pr1, Peli1, Lmbr1l, Kcnh3, H2-T24, Pkd1l1, Btbd7, Nnt, Me3, Pecam1, Cep97, Adgrl1, Arrb1, Epb41l1, Gria3, Nrip3, Kif21b, Gpr146,
H4c18, Pitpnc1, Ccr7, Zfp354c, Patj, Chd9, Fam149b, Arhgap20, Tnrc6a, Tmem164, Mturn, Ibtk, Pik3ip1, AU022252, Dcp2, Ripor2, St8sia1, Qprt, Pdpr, Wdfy1, Zfp512b, Srp54a, Ncln, Itga6, Foxk1,
Sbk1, Lrrc75b, Fam78a, Crebrf, Gnb4, Plcxd2, St8sia6, Pdk1, Pde4d, Scml4, Rb1cc1, Ifi213, Satb1, Ampd1, Ttyh3, Pdlim4, Gm5575, Slc49a4, Klf13, Marf1, Adcy6, Chd1l, Klhdc2, Enc1, BC106179,
Gm11346, Acss1, Zbtb37, Gtf3c3, Arhgef18, Dynlt1c, Paxip1, Tmem201, BC094916, Tsc1, Foxn3, Wrap73, Smad7, Mmp15, Ttc13, Mylip, Sgms1, Zfp507, Lrrc8a, Gata1, Med13l, Kdm6a, Dph5, Mid1-ps1, Atrip,
Numb, Zfp318, Cnbd2, RP24-560O24.2, Cirbp, Phf20, Bltp2, Bcl7a, Pnpla7, Cers6, Tgfbr3l, Mtss1, Gabrr2, Tet3, Setx, Sgk1, Abca3, Tnfaip8l1, Trib2, Matk, Zfp236, Gpcpd1, Mgst2, GM42641, Card6,
Ttc28, Rnf145, Tbc1d23, Scai, Plekhg2, Ralgps2, Tgfbr3, Timeless, Bcl9, Slc35e2, Gm2223, Slc35g1, Kdm5c, Fhip2b, Atrn, Pik3c2a, Sfi1, Tnrc6c, Dag1, Kdm7a, Ubxn7, Tet1, Il6st, Afap1, Trdc,
Dnah17, Klf3, Tmem181a, Cmah, Xylt2, Pced1b, Zfp369, Pde4b, Usp28, Ccdc88c, Zfp644, Bcl11b, Tspan9, Arhgap15, Ccnt2, Ggt5, Apc2, Ppp1r3f, Pacsin1, Arl5b, Usp53, Myo10, Fbln1, Rai1, Atrnl1,
Mdm4, Rictor, Hps3, Gm10146, Dennd2d, Acvr1b, Nemp2, Wapl, Klf7, Miga1, Trdv5, Rab4a, Sh3pxd2a, Sell, Fbxl20, Rbm33, Pag1, Camk2b, Zbtb34, Kmt2c, Gm15280, Oga, Tmem175, Cep135, Abl1,
Btg1, Bltp1, Il6ra, Zc3h6, Relch, Abcc5, Smad4, Dyrk2, Smurf2, Znrf1, Gm28438, Castor2, Nr2c2, Zfp652, Trgc4, Tha1, Phf21a, Iglc3, Slc9a8, Ldlrap1, Atg2b, Dop1a, Tcf20, Appl2, Bach2,
Eml5, Xkrx, Foxp1, Aff4, Rasgrp1, Phf20l1, Ppfia1, Lef1, Gm18588, Herc2, Ermard, Pygm, St3gal1, Arhgap29, Cdk5rap1, Cacna2d4, Sec22c, Insr, Zfp329, Smurf1, Maml2, Zfp866, Maml3, Arhgef11
